Empagliflozin
Homo sapiens, Enrichr library LINCS L1000 Chem Pert Consensus Sigs

Set type: genes differentially expressed after treatment with a drug or compound
Resource: https://maayanlab.cloud/sigcom-lincs/#/Download

Up-regulated or higher (247):
FKBP1A, ZWINT, ADM, MPO, LEF1, FXYD6, TSPAN7, RPS6KA1, DGLUCY, IDH1, NR2F1, CDC25A, GGH, HSPD1, SLC2A1, IFI27, MATN2, PAX5, FGF9, SPARC, ADRB2, RAD23B, SCD, SPTSSA, HSP90B1,
PELI1, PTCH1, MAN1A1, ACTB, MARCKS, ADCY1, CAPZB, MNDA, CSRP2, CD83, EIF5, DST, OLFML2A, UBE2I, CCNB1, COL15A1, TARBP1, ATP5MC3, CHEK1, KIF11, PIP, IDH2, REEP5, LRRN3, CLDN8,
PGAM1, S100A7, GRIA2, HSPB1, RNASET2, S100B, EIF2S3, HNRNPA0, ACKR3, HILPDA, CPEB1, YEATS2, PFKFB3, YWHAB, XRCC5, CCDC47, MTUS1, TREM1, FKBP1B, PELI2, CRYBG1, KHDRBS3, TCF7, LPP, GALNT7,
GNAS, PTGER4, GALNT12, ARPC1B, G6PD, PFKP, ORC6, NCK2, SLC2A5, HMGCS2, SORBS1, HACD3, SEMA4C, TUBB2A, G0S2, KIF2A, CAST, CX3CL1, PABPC3, CEACAM1, RAB5C, LHFPL6, DHFR, ANO1, ABAT,
HIRA, MCL1, NFKBIE, TBL1XR1, BCL6, SLC39A4, SCN3A, F3, CHST15, LCP1, MME, MS4A1, MT1F, MELK, PITX1, COL9A3, HSP90AA1, SCG5, CHCHD2, MSX1, TNC, EDN3, PCNA, COG7, AK4,
LMNB1, TUBA4A, CREB1, NMU, FGFR2, RNF167, USP7, EPHX1, ZNF107, SRPX, PHLDA1, TUBB2B, PRDX1, ADGRA2, COL6A2, MKNK2, NRN1, ENO1, KLK11, MKI67, PDE4B, AQP1, CD81, MPPED2, SLC43A3,
TMEM51, FDX1, PROM1, SMC1A, BMP4, FGF1, CEP68, ADD3, TFDP1, IGFBP2, PDAP1, MSRA, ASPH, SREBF1, ZNF273, KCTD12, SLC7A5, GREB1, KRT13, DLD, FASN, MSL1, MAP4K4, RGCC, ACAA1,
KLF4, HPGD, LITAF, COCH, LRRFIP1, PRMT1, PRAME, ARMCX3, OXA1L, TKT, HSD11B1, NCKAP1L, PMM2, NCAPH, SHOX2, ACTA2, ARHGAP32, GSTM5, E2F2, COG5, SLC6A8, PKM, FLNA, DNAJC7, CA2,
BTG1, EIF4B, CRIP1, RBM38, ZNF423, DERA, TNFRSF10B, LTF, TNFRSF21, PLTP, TNFSF10, PTPRO, DKK4, GPI, NES, TUBB, MCAM, CASP2, OLFM4, EIF5A, BCL2A1, RHOH, WLS, COL6A1, VCL,
ALDOC, ALDH1A2, CSTA, NKX3-1, FCN1, AOC1, SERPINA1, MAIP1, TCL1A, GLA, MAN1C1, RRM2, LDB2, MID1IP1, HSPA8, ESRRG, PRKD3, DTL, DLST, RUBCNL, TM9SF3, PTPRE

Down-regulated or lower (243):
APOC1 SMYD3 MEA1 BEX1 NOTCH1 LIPA LACTB2 PTGES CALML5 MFAP2 NID2 MET PCK2 SPOCK2 ITGBL1 CCN1 PAK1 ELN EFNA1 LCE2B ANOS1 SIK1 DAPK1 CLEC2B ID4
SAMSN1 DPM3 DSG1 SNAI2 ELL2 ASPN KLHL9 TFPI DCAF6 THY1 TACC2 HMGN4 SEL1L3 SERPINB7 MAP7 PKP1 GNA15 CCDC92 ZNF32 DSC1 DCLK1 IGFBP4 TEX30 CCR5 MFAP3L
F2RL1 MERTK LAMB2 CPD DOCK9 PAPSS2 NVL ENPP1 AMIGO2 C1QB ATP9A MSLN RPS4Y1 NUAK1 TPSB2 KDELR3 PPIC PGGHG POLG2 MYO6 MMP9 LTBP1 EIF1AY C2 DNAJC1
RRAS WWP1 ANXA9 MAPK9 AHR CAVIN1 ZNF226 THBS2 PLAAT4 CGA AXL GNAI1 NPTX2 NFATC4 CXCL9 TM4SF1 MMP7 S100P NIT1 NEDD4 NR0B1 PTPN13 MUC5B GAB2 SYNJ2
UAP1 SLAMF7 TMEM38B TNNT1 DNPH1 SYBU TPSAB1 SERPINH1 LEPROTL1 TSPAN4 CANT1 CCN3 COMP RCN3 HPSE LOX PLA2G7 HLA-DPB1 GMPR APOE ABCG1 GAS1 CDH11 NCOA3 ANXA4
NFATC3 AMDHD2 ROBO1 FLG AAMDC EXOC3 IFITM2 CLC ST6GALNAC5 ACTA1 TMEM45A CREM IFI44 CLNS1A POSTN ACOT13 NELFE LRRC15 SNCA C1QA ZHX2 ITGA2B COL10A1 NUPR1 BCL11B
LDOC1 CARMIL1 IFITM3 AKAP7 HOPX PRKCI PDGFC NECTIN2 MAST4 PCSK6 CNPY3 NR3C1 ZBTB16 COL5A2 RARRES2 LGR4 TULP4 EXT1 HLA-DQA1 CTSV NNMT LYZ IFRD2 PTGS2 FST
SELENOW TNNT3 MBOAT7 PTS TGFBR2 CDSN MOCOS ITGAE FRZB EREG CCN2 KLHDC2 AGR2 KIF5B SQLE CASP4 POF1B ENOPH1 RABAC1 TYROBP ZNF165 DDX10 CLDN3 HOXC6 COL16A1
PPBP SERPINE2 CDS1 ARHGAP29 HDC CXCL2 MICAL2 ACOT9 PRKCZ PLAAT3 MYL5 LXN RAB13 SLC38A1 CD55 EPHX3 ST6GALNAC2 IFITM1 PEG10 NOTCH3 DDAH1 NPC2 FBXO3 SDS MINPP1
CPA3 SLC27A2 MTRR IL18 CD8A P3H2 KRT2 GSTA4 CPB1 COBLL1 MTCL1 NR4A2 SIRT3 TRAPPC3 S100A4 BGN FLRT3 ASS1
